LJP005 A549 24H-TG-101348-1.11
Homo sapiens, Enrichr library LINCS L1000 Chem Pert

Set type: genes differentially expressed after treatment with a drug or compound
Resource: https://clue.io/

Up-regulated or higher (28):
- CCND2 (cyclin D2)
- CTDSP2 (CTD small phosphatase 2)
- CTSH (cathepsin H)
- FCGBP (Fc gamma binding protein)
- FST (follistatin)
- GPX3 (glutathione peroxidase 3)
- IDO1 (indoleamine 2,3-dioxygenase 1)
- KCNK3 (potassium two pore domain channel subfamily K member 3)
- MAF (MAF bZIP transcription factor)
- MAPKAPK2 (MAPK activated protein kinase 2)
- MS4A4A (membrane spanning 4-domains A4A)
- NPY1R (neuropeptide Y receptor Y1)
- NUPR1 (nuclear protein 1, transcriptional regulator)
- OBSL1 (obscurin like cytoskeletal adaptor 1)
- OLFML2A (olfactomedin like 2A)
- QKI (QKI, KH domain containing RNA binding)
- RHOBTB3 (Rho related BTB domain containing 3)
- RNF130 (ring finger protein 130)
- SDC2 (syndecan 2)
- SERPINB2 (serpin family B member 2)
- THBS1 (thrombospondin 1)
- TIMP3 (TIMP metallopeptidase inhibitor 3)
- TNFSF10 (TNF superfamily member 10)
- UGDH (UDP-glucose 6-dehydrogenase)
- UGT2B17 (UDP glucuronosyltransferase family 2 member B17)
- VAMP8 (vesicle associated membrane protein 8)
- VAT1 (vesicle amine transport 1)
- WASF3 (WASP family member 3)

Down-regulated or lower (52):
- ABCC4 (ATP binding cassette subfamily C member 4 (PEL blood group))
- ACTA2 (actin alpha 2, smooth muscle)
- BATF3 (basic leucine zipper ATF-like transcription factor 3)
- BID (BH3 interacting domain death agonist)
- C6orf62 (chromosome 6 open reading frame 62)
- CAV2 (caveolin 2)
- CCL2 (C-C motif chemokine ligand 2)
- CD44 (CD44 molecule (IN blood group))
- CDH3 (cadherin 3)
- CEACAM6 (CEA cell adhesion molecule 6)
- CFI (complement factor I)
- CHI3L1 (chitinase 3 like 1)
- CLU (clusterin)
- COL1A1 (collagen type I alpha 1 chain)
- COL1A2 (collagen type I alpha 2 chain)
- COL3A1 (collagen type III alpha 1 chain)
- CPT1A (carnitine palmitoyltransferase 1A)
- CXCL14 (C-X-C motif chemokine ligand 14)
- CYCS (cytochrome c, somatic)
- DLK1 (delta like non-canonical Notch ligand 1)
- FGFR3 (fibroblast growth factor receptor 3)
- GALNT6 (polypeptide N-acetylgalactosaminyltransferase 6)
- GOLM1 (golgi membrane protein 1)
- IFI44 (interferon induced protein 44)
- IGFBP2 (insulin like growth factor binding protein 2)
- IL1R1 (interleukin 1 receptor type 1)
- LGALS3 (galectin 3)
- MAGEA12 (MAGE family member A12)
- MEIS1 (Meis homeobox 1)
- MTUS1 (microtubule associated scaffold protein 1)
- NFATC3 (nuclear factor of activated T cells 3)
- PDLIM5 (PDZ and LIM domain 5)
- PFKP (phosphofructokinase, platelet)
- POSTN (periostin)
- PTGS2 (prostaglandin-endoperoxide synthase 2)
- RGS2 (regulator of G protein signaling 2)
- SCGB1D2 (secretoglobin family 1D member 2)
- SEC22B (SEC22 homolog B, vesicle trafficking protein)
- SEL1L3 (SEL1L family member 3)
- SERPINE2 (serpin family E member 2)
- SGCE (sarcoglycan epsilon)
- SGK1 (serum/glucocorticoid regulated kinase 1)
- SLC2A3 (solute carrier family 2 member 3)
- SNAP25 (synaptosome associated protein 25)
- SPRY2 (sprouty RTK signaling antagonist 2)
- STEAP1 (STEAP family member 1)
- TFPI2 (tissue factor pathway inhibitor 2)
- TM4SF4 (transmembrane 4 L six family member 4)
- TMEM255A (transmembrane protein 255A)
- TUBB2A (tubulin beta 2A class IIa)
- VTCN1 (V-set domain containing T cell activation inhibitor 1)
- ZBTB18 (zinc finger and BTB domain containing 18)
